Organism: Homo sapiens
Source: Harmonizome dataset CMAP Signatures of Differentially Expressed Genes for Small Molecules
Set type: small molecule perturbation
Association: gene-small molecule associations by differential expression of gene following small molecule perturbation
Measurement: gene expression by microarray

Increased expression (99):
- STARD5 (StAR related lipid transfer domain containing 5)
- MMP19 (matrix metallopeptidase 19)
- VPS9D1 (VPS9 domain containing 1)
- ATP5F1D (ATP synthase F1 subunit delta)
- CASZ1 (castor zinc finger 1)
- PADI4 (peptidyl arginine deiminase 4)
- EFNA4 (ephrin A4)
- CHST4 (carbohydrate sulfotransferase 4)
- ZNF384 (zinc finger protein 384)
- H2BC10 (H2B clustered histone 10)
- SAMD14 (sterile alpha motif domain containing 14)
- SYDE1 (synapse defective Rho GTPase activating protein 1)
- RHOT2 (ras homolog family member T2)
- S100A12 (S100 calcium binding protein A12)
- SYNDIG1 (synapse differentiation inducing 1)
- RGS14 (regulator of G protein signaling 14)
- SF3A2 (splicing factor 3a subunit 2)
- CHRNE (cholinergic receptor nicotinic epsilon subunit)
- ITGB5 (integrin subunit beta 5)
- TRD (T cell receptor delta locus)
- MAP4 (microtubule associated protein 4)
- ZBTB7A (zinc finger and BTB domain containing 7A)
- LIN7B (lin-7 cell polarity scaffold B)
- ZCWPW1 (zinc finger CW-type and PWWP domain containing 1)
- ALOXE3 (arachidonate epidermal lipoxygenase 3)
- LAMP1 (lysosome associated membrane protein 1)
- IRF6 (interferon regulatory factor 6)
- GSTT4 (glutathione S-transferase theta 4)
- JUN (Jun proto-oncogene, AP-1 transcription factor subunit)
- S100A8 (S100 calcium binding protein A8)
- CAMK4 (calcium/calmodulin dependent protein kinase IV)
- KCNQ1 (potassium voltage-gated channel subfamily Q member 1)
- SHFL (shiftless antiviral inhibitor of ribosomal frameshifting)
- TNFRSF11A (TNF receptor superfamily member 11a)
- SPTAN1 (spectrin alpha, non-erythrocytic 1)
- RPS11 (ribosomal protein S11)
- SLC16A5 (solute carrier family 16 member 5)
- CYFIP2 (cytoplasmic FMR1 interacting protein 2)
- TNFSF14 (TNF superfamily member 14)
- RUNDC3B (RUN domain containing 3B)
- SIN3B (SIN3 transcription regulator family member B)
- RUNX3 (RUNX family transcription factor 3)
- BAIAP2 (BAR/IMD domain containing adaptor protein 2)
- GRM1 (glutamate metabotropic receptor 1)
- KLK2 (kallikrein related peptidase 2)
- ALDH4A1 (aldehyde dehydrogenase 4 family member A1)
- PADI2 (peptidyl arginine deiminase 2)
- B9D2 (B9 domain containing 2)
- HFE (homeostatic iron regulator)
- TRIM10 (tripartite motif containing 10)
- LILRB2 (leukocyte immunoglobulin like receptor B2)
- ID3 (inhibitor of DNA binding 3)
- TCP10L3 (t-complex 10 like 3 (pseudogene))
- LY6G6D (lymphocyte antigen 6 family member G6D)
- NDNF (neuron derived neurotrophic factor)
- GFER (growth factor, augmenter of liver regeneration)
- NBR2 (neighbor of BRCA1 lncRNA 2)
- PHC1 (polyhomeotic homolog 1)
- GLE1 (GLE1 RNA export mediator)
- TRAF1 (TNF receptor associated factor 1)
- H1-3 (H1.3 linker histone, cluster member)
- UTY (ubiquitously transcribed tetratricopeptide repeat containing, Y-linked)
- PYGB (glycogen phosphorylase B)
- ATXN7L1 (ataxin 7 like 1)
- HAMP (hepcidin antimicrobial peptide)
- CXCR3 (C-X-C motif chemokine receptor 3)
- CEP170B (centrosomal protein 170B)
- MLLT10 (MLLT10 histone lysine methyltransferase DOT1L cofactor)
- ATP9B (ATPase phospholipid transporting 9B)
- IFI6 (interferon alpha inducible protein 6)
- ZNF862 (zinc finger protein 862)
- DDAH2 (DDAH family member 2, ADMA-independent)
- FGD1 (FYVE, RhoGEF and PH domain containing 1)
- CHST7 (carbohydrate sulfotransferase 7)
- MSRB2 (methionine sulfoxide reductase B2)
- KAZALD1 (Kazal type serine peptidase inhibitor domain 1)
- EPS8L1 (EPS8 signaling adaptor L1)
- RBFOX1 (RNA binding fox-1 homolog 1)
- DBT (dihydrolipoamide branched chain transacylase E2)
- MAU2 (MAU2 sister chromatid cohesion factor)
- CREM (cAMP responsive element modulator)
- ZC3H7B (zinc finger CCCH-type containing 7B)
- SMTN (smoothelin)
- ITGAM (integrin subunit alpha M)
- CD86 (CD86 molecule)
- PCLO (piccolo presynaptic cytomatrix protein)
- THSD7A (thrombospondin type 1 domain containing 7A)
- ZBTB22 (zinc finger and BTB domain containing 22)
- CYP26B1 (cytochrome P450 family 26 subfamily B member 1)
- NFKB2 (nuclear factor kappa B subunit 2)
- ALDH1L1 (aldehyde dehydrogenase 1 family member L1)
- TRIM3 (tripartite motif containing 3)
- MST1L (macrophage stimulating 1 like (pseudogene))
- RGS12 (regulator of G protein signaling 12)
- CAMK2N1 (calcium/calmodulin dependent protein kinase II inhibitor 1)
- GYG2 (glycogenin 2)
- NALF1 (NALCN channel auxiliary factor 1)
- SLCO3A1 (solute carrier organic anion transporter family member 3A1)
- CTSF (cathepsin F)

Decreased expression (100):
- PARPBP (PARP1 binding protein)
- METTL16 (methyltransferase 16, RNA N6-adenosine)
- ZNF215 (zinc finger protein 215)
- CILK1 (ciliogenesis associated kinase 1)
- ATG16L1 (autophagy related 16 like 1)
- SCYL2 (SCY1 like pseudokinase 2)
- GNL3LP1 (G protein nucleolar 3 like pseudogene 1)
- ASH1L (ASH1 like histone lysine methyltransferase)
- SLC22A4 (solute carrier family 22 member 4)
- RPP14 (ribonuclease P/MRP subunit p14)
- FAR2 (fatty acyl-CoA reductase 2)
- ANKFY1 (ankyrin repeat and FYVE domain containing 1)
- CCNJ (cyclin J)
- ELP5 (elongator acetyltransferase complex subunit 5)
- B3GNT2 (UDP-GlcNAc:betaGal beta-1,3-N-acetylglucosaminyltransferase 2)
- NEAT1 (nuclear paraspeckle assembly transcript 1)
- LMAN1 (lectin, mannose binding 1)
- MAP3K2 (mitogen-activated protein kinase kinase kinase 2)
- RNF122 (ring finger protein 122)
- ITGA4 (integrin subunit alpha 4)
- NPIPB15 (nuclear pore complex interacting protein family member B15)
- GTF2I (general transcription factor IIi)
- MOSPD3 (motile sperm domain containing 3)
- RNF19A (ring finger protein 19A, RBR E3 ubiquitin protein ligase)
- TCTN1 (tectonic family member 1)
- CEP97 (centrosomal protein 97)
- RPS6KA3 (ribosomal protein S6 kinase A3)
- C1orf56 (chromosome 1 open reading frame 56)
- SERPINI2 (serpin family I member 2)
- PRMT1 (protein arginine methyltransferase 1)
- SLC27A5 (solute carrier family 27 member 5)
- SLC25A40 (solute carrier family 25 member 40)
- XPO7 (exportin 7)
- STX5 (syntaxin 5)
- ZBTB6 (zinc finger and BTB domain containing 6)
- QTRT1 (queuine tRNA-ribosyltransferase catalytic subunit 1)
- PGM3 (phosphoglucomutase 3)
- SHPK (sedoheptulokinase)
- DEAF1 (DEAF1 transcription factor)
- SERPINB8 (serpin family B member 8)
- PCBD1 (pterin-4 alpha-carbinolamine dehydratase 1)
- TMEM185B (transmembrane protein 185B)
- PPP2R1A (protein phosphatase 2 scaffold subunit Aalpha)
- KCTD20 (potassium channel tetramerization domain containing 20)
- GNA13 (G protein subunit alpha 13)
- EML4 (EMAP like 4)
- DARS2 (aspartyl-tRNA synthetase 2, mitochondrial)
- DENND1A (DENN domain containing 1A)
- PIK3CA (phosphatidylinositol-4,5-bisphosphate 3-kinase catalytic subunit alpha)
- CYBRD1 (cytochrome b reductase 1)
- ZNF37BP (zinc finger protein 37B, pseudogene)
- PSAT1 (phosphoserine aminotransferase 1)
- RPE (ribulose-5-phosphate-3-epimerase)
- PDP1 (pyruvate dehydrogenase phosphatase catalytic subunit 1)
- RAB23 (RAB23, member RAS oncogene family)
- RPGR (retinitis pigmentosa GTPase regulator)
- ASPSCR1 (ASPSCR1 tether for SLC2A4, UBX domain containing)
- PLS1 (plastin 1)
- LMNB1 (lamin B1)
- PSMC3 (proteasome 26S subunit, ATPase 3)
- IREB2 (iron responsive element binding protein 2)
- STEEP1 (STING1 ER exit protein 1)
- ZNF197 (zinc finger protein 197)
- TEC (tec protein tyrosine kinase)
- R3HCC1L (R3H domain and coiled-coil containing 1 like)
- PEX26 (peroxisomal biogenesis factor 26)
- NMD3 (NMD3 ribosome export adaptor)
- SERPINB10 (serpin family B member 10)
- SSR3 (signal sequence receptor subunit 3)
- CENPE (centromere protein E)
- VPS54 (VPS54 subunit of GARP complex)
- RARS1 (arginyl-tRNA synthetase 1)
- KCTD15 (potassium channel tetramerization domain containing 15)
- ALDH18A1 (aldehyde dehydrogenase 18 family member A1)
- EXOC5 (exocyst complex component 5)
- ITFG1 (integrin alpha FG-GAP repeat containing 1)
- BRIP1 (BRCA1 interacting DNA helicase 1)
- DHX38 (DEAH-box helicase 38)
- ZMAT3 (zinc finger matrin-type 3)
- TRIM16 (tripartite motif containing 16)
- ZBTB48 (zinc finger and BTB domain containing 48)
- CWF19L1 (CWF19 like cell cycle control factor 1)
- RABL6 (RAB, member RAS oncogene family like 6)
- CHST11 (carbohydrate sulfotransferase 11)
- NHEJ1 (non-homologous end joining factor 1)
- SNIP1 (Smad nuclear interacting protein 1)
- RNF146 (ring finger protein 146)
- TAF4B (TATA-box binding protein associated factor 4b)
- SH3YL1 (SH3 and SYLF domain containing 1)
- ZNF250 (zinc finger protein 250)
- KMT5A (lysine methyltransferase 5A)
- SRD5A3 (steroid 5 alpha-reductase 3)
- ZW10 (zw10 kinetochore protein)
- BLMH (bleomycin hydrolase)
- NR1D2 (nuclear receptor subfamily 1 group D member 2)
- ZNF665 (zinc finger protein 665)
- PIK3R5 (phosphoinositide-3-kinase regulatory subunit 5)
- ZNF675 (zinc finger protein 675)
- NUS1P3 (NUS1 pseudogene 3)
- UGGT1 (UDP-glucose glycoprotein glucosyltransferase 1)

Set: picrotoxinin-2161
